GSE133764_2_v_0_chd2_human
Homo sapiens, Harmonizome dataset RummaGEO Gene Perturbation Signatures

control [ analyzed] cell line 46 11 ipsc derived motor neuron /variation control. replicate vs cell line 46 11 ipsc derived motor neuron /variation knockout.chchd2 knockout gene chchd2 replicate (RummaGEO, )

Study: GSE133764
Link: https://rummageo.com/term-search?q=GSE133764
Set type: gene perturbation
Association: gene-gene perturbation associations by differential expression of genes across RNA-seq samples from NCBI GEO
Measurement: gene expression by RNA-seq

Increased expression (956):
A4GALT, AAK1, ABCA1, ABCC8, ABCG1, ABHD4, ABTB2, ACAD11, ACADVL, ACAN, ACD, ADAM29, ADAMTS6, ADCY2, ADCYAP1, ADD3, ADGRB2, ADGRG1, ADGRG2, ADPGK, ADRA1D, AEBP1, AFF4, AGO4, AGXT,
AHCYL1, AHCYL2, AJAP1, AKAP3, AKR1B10, ALAS1, ALDH5A1, ALG10B, ALK, AMH, AMOTL1, AP1S2, AP5M1, APBA1, APBB2, APOC1, APOE, ARAP3, ARFGAP1, ARFGEF2, ARFGEF3, ARGLU1, ARHGAP18, ARHGAP42, ARHGEF18,
ARHGEF7, ARK2C, ARMCX1, ARMH4, ART3, ASB18, ASCL1, ASIC4, ATG9B, ATL2, ATM, ATP11A, ATP1B1, ATP2B4, ATPAF1, ATXN1L, B2M, B3GAT1, B3GAT2, BAG2, BAG3, BARX1, BBLN, BBX, BCAS2,
BCAT1, BDNF, BEND4, BHLHE23, BIK, BIRC6, BLTP1, BMP7, BPNT2, BRPF3, BTAF1, BTBD1, BTBD3, BTBD9, BTG2, BTN1A1, BTN3A2, BUB1B-PAK6, C11orf96, C1orf21, C1orf94, C1QL4, C22orf42, C2CD3, C2CD4A,
C2orf69, C5orf24, C5orf34, C6orf120, C6orf89, C8orf33, C8orf34, C9orf72, CA10, CAB39L, CACNA1B, CACNA1G, CACNB2, CACUL1, CALCOCO1, CALN1, CAMK2N1, CAPN5, CARTPT, CASZ1, CBL, CCDC152, CCDC25, CCDC6, CCDC70,
CCDC85A, CCDC88C, CCDC93, CCND1, CCND2, CCNI, CCNL2, CCP110, CD274, CD276, CDC25A, CDC5L, CDH13, CDH20, CDH24, CDK6, CDKL5, CDPF1, CDR2L, CDS2, CEBPZOS, CELF1, CELF4, CEND1, CEP97,
CERK, CHL1, CHMP1B, CHRD, CHST15, CIPC, CITED1, CITED2, CLCN2, CLIC5, CLMN, CMTM8, CNTFR, CNTN4, COG6, COL19A1, COL25A1, COX15, CPE, CPLANE1, CPLX2, CPSF6, CPXM1, CRABP1, CRABP2,
CREB5, CREM, CRH, CRHR1, CRTAC1, CRTC3, CRYBG1, CSGALNACT1, CSMD2, CSRNP3, CT55, CTSF, CUL7, CUX2, CXCL14, CYP27A1, CYP2E1, DAAM1, DBT, DCAF12, DCAF8, DCLK1, DCPH1, DCTN4, DDX18,
DDX3Y, DENND2A, DENND2B, DENND4A, DENND5A, DERA, DFFA, DGCR8, DGKI, DICER1, DIO3, DIP2B, DLEU7, DLG5, DMRT3, DMXL2, DNAAF3, DNAJC22, DNAJC27, DPF3, DPP6, DRAXIN, DRC8, DSCAML1, DTNB,
EAF1, EBF1, EFEMP1, EGFLAM, EGFR, EGLN3, EID3, EIF1AY, ENTHD1, ENTPD4, ENTPD6, EPB41L4A, EPB41L4B, EPHB3, ERAP1, ERRFI1, ERVK3-1, ESM1, ETF1, EXTL2, FAM163A, FAM169A, FAM3C, FAT3, FBXO21,
FBXO38, FGFR1, FHOD1, FIBCD1, FIGNL2, FKTN, FLCN, FMNL3, FNDC3A, FNDC5, FNDC9, FOS, FOXN3, FOXO3B, FREM1, FRMPD3, FRRS1L, FSIP2, FTO, FUNDC2, G3BP2, GAB2, GABRQ, GABRR1, GAD1,
GAD2, GATA5, GBA2, GBX1, GBX2, GCH1, GDE1, GDF3, GDF7, GDPD1, GFPT1, GFRA2, GGCX, GHITM, GLCCI1, GLMN, GLRA1, GLRA3, GLYAT, GMNN, GNG4, GOLT1A, GOPC, GPATCH2L, GPR158,
GPX4, GREB1L, GREM2, GRIK3, GRIN2B, GRM1, GRM2, GRM3, GRM4, GRM6, GRM7, GSDMD, GSE1, GSG1L, GSKIP, GTF2E1, GYPC, H2AC6, H2BC5, H3-7, H4C15, HACE1, HAPSTR1, HAS3, HBS1L,
HCN4, HCRTR1, HDAC9, HECTD2, HECTD4, HIPK2, HIPK3, HLA-DRA, HLA-E, HMCN2, HMGXB3, HMX1, HMX3, HOPX, HOXA1, HOXA2, HOXA3, HOXB3, HOXB4, HOXB5, HOXB6, HOXC5, HOXD3, HOXD4, HPGD,
HRK, HS3ST2, HS3ST4, HS6ST2, HS6ST3, HSD17B12, HSPA1B, HSPA4L, HSPA6, HTR1E, HTR5A, HTRA2, ID4, IFITM10, IGDCC4, IGF1R, IGF2BP3, IGF2R, IGSF21, IGSF9B, IL18R1, INKA2, INPPL1, INSRR, IPO4,
IQSEC3, IRF2BP2, IRS2, IRX1, IRX2, IRX4, IRX6, ISLR2, ISM2, ITK, ITM2B, ITPRID2, KALRN, KAZN, KCNA5, KCNC1, KCND3, KCNG2, KCNH1, KCNH3, KCNH5, KCNH7, KCNJ4, KCNJ9, KCNK12,
KCNMA1, KCNQ5, KCNS1, KCNT2, KDELR2, KDM2A, KIAA0513, KIAA1143, KIAA1217, KIF21B, KIRREL3, KIT, KLF12, KLF3, KLHDC10, KLHL1, KLHL11, KLHL13, KLHL18, KLHL24, KLHL42, KRABD5, L3MBTL3, LAPTM5, LASP1,
LATS2, LAYN, LBX1, LEMD1, LGALSL, LHFPL2, LHFPL6, LHX4, LIN28B, LMAN1, LMO2, LNPK, LOC102724428, LOXL1, LRRC55, LRRK1, LSM11, LTN1, LUZP1, LUZP2, LYNX1, LYNX1-SLURP2, LYPD5, LYRM2, MAF,
MAFA, MAFB, MALT1, MAML3, MAP3K2, MAP4K3, MAP9, MARK1, MC4R, MDGA1, MDK, MEGF11, MEST, METTL25B, MFN2, MGLL, MIB1, MID2, MINAR1, MINDY2, MISP3, MNT, MON2, MPZ, MSI2,
MTCL3, MVP, MXI1, MYCBP2, MYO18B, MYO6, MYOM2, MYT1L, NAMPT, NANOS1, NAP1L3, NCALD, NCAM2, NCAN, NCK1, NCOA7, NDRG4, NEBL, NECTIN1, NEFH, NELL1, NETO1, NFATC1, NFYA, NHS,
NINL, NKAIN4, NKRF, NNT, NOG, NOL4, NPAS4, NPRL2, NPTN, NPTX1, NPY1R, NR3C1, NR4A3, NRAS, NRCAM, NRG3, NRGN, NRP2, NSD3, NSF, NSG2, NTMT1, NTNG2, NTSR1, NUDT15,
NUFIP2, NUP155, NXPH4, OGDH, ONECUT3, OPRK1, OSBPL1A, OSBPL8, OSMR, OTUD7A, OXSR1, P2RX3, PAG1, PAIP2, PALM2AKAP2, PANK3, PAPOLA, PARM1, PAX5, PCDH1, PCDH11X, PCDH11Y, PCDHA11, PCDHA2, PCDHA4,
PCDHB15, PCDHB4, PCDHB5, PCDHGA10, PCDHGB6, PCDHGC4, PCSK1, PCSK6, PEAK1, PENK, PGAP1, PGBD5, PGM1, PGM2L1, PHC3, PHF8, PHLDA1, PHOX2B, PHYH, PIEZO2, PIGG, PINLYP, PKD1L2, PKIG, PLA2G4C,
PLAAT3, PLCG1, PLPP4, PLPP5, PLPPR5, PLSCR1, PLXDC2, PLXNC1, PNISR, POFUT2, PPARGC1A, PPIP5K1, PPM1E, PPM1L, PPP2R1B, PRDM14, PREX2, PRG2, PRICKLE1, PRIMA1, PRKAA1, PRKAA2, PRKD1, PRKG1, PRMT8,
PRND, PROS1, PROX1, PRPSAP1, PRR14L, PRR16, PSENEN, PTAR1, PTCHD1, PTHLH, PTPN2, PTPRS, PTPRT, PUS7L, PXDN, QSER1, R3HDM2, RAB3B, RAB3C, RAB8B, RABGAP1, RABGAP1L, RALGAPA1, RALGAPA2, RAPGEF5,
RASGEF1B, RASGRF1, RASGRF2, RASSF2, RBBP9, RBFOX3, RBM20, RBM24, RBM5, RBMS1, RBMS3, RC3H2, RELB, REM2, RENBP, REV3L, RFLNA, RFLNB, RFX5, RGS20, RGS6, RGS7BP, RGS8, RHBDF1, RHOBTB1,
RIMKLB, RIPOR2, RMND1, RMND5A, RND2, RNF11, RNF115, RNF144B, RNF169, RNF38, ROBO4, RPP25, RPRD2, RPS6KA3, RPS6KA6, RRP12, RSBN1, RTL9, RTN4RL1, RXRA, S100A13, SACS, SALL3, SAMD5, SAMD8,
SAMTOR, SASH1, SATB2, SBF2, SCAMP5, SCARB2, SCN8A, SCRT2, SCYL2, SEC14L1, SELENOP, SELENOT, SEMA3E, SERF2, SERINC3, SERPINA2, SERPINB9, SERPINE2, SERPINI1, SERTAD2, SERTAD4, SESN1, SETD7, SF3B1, SGSM1,
SH3BP4, SH3RF3, SHANK2, SHC3, SHISA2, SHISA6, SHISA9, SHISAL1, SHOX, SIK2, SIK3, SIKE1, SIM1, SINHCAF, SIPA1L3, SIRPA, SIX1, SIX4, SKIC2, SLC12A5, SLC17A6, SLC17A8, SLC1A2, SLC22A4, SLC23A1,
SLC25A16, SLC25A29, SLC2A13, SLC30A8, SLC32A1, SLC35D2, SLC35F4, SLC39A9, SLC4A7, SLC6A1, SLC6A17, SLC6A6, SLC6A8, SLC7A14, SLCO1A2, SLCO5A1, SLFN5, SLITRK2, SLK, SMAD9, SMC1A, SMCHD1, SNAPC3, SNRPA1, SNTB1,
SNX13, SNX27, SNX29, SORCS3, SOSTDC1, SOX13, SOX2, SPATA20, SPEG, SPOCK3, SPTY2D1, SRPRA, SRSF5, SSTR2, ST18, ST6GAL2, ST8SIA1, ST8SIA2, ST8SIA4, ST8SIA5, STAT1, STAT2, STAT5A, STAT5B, STAT6,
STK32B, STX16, SUGP2, SULF2, SUPT7L, SUSD6, SV2A, SVEP1, SYN3, SYNDIG1, SYNGR1, SYNJ1, SYT13, SYT17, SYT2, SYT4, SYT6, SYTL2, TACC1, TAF2, TANC2, TAOK1, TARBP1, TBX1, TCEANC2,
TCF20, TCF7L2, TDRD6, TENT5A, TEX29, TEX46, TFRC, TH, THBD, THBS2, THEM6, TIAM1, TJP2, TLE3, TLX1, TMC5, TMCC3, TMED8, TMEM132E, TMEM167B, TMEM178A, TMEM18, TMEM200C, TMEM255A, TMEM9,
TMTC1, TNFAIP1, TNPO1, TNXB, TOM1L2, TPPP, TPRG1L, TPST2, TRIM69, TRIM71, TRPC1, TRPC3, TRPC5, TRPM3, TSPYL4, TTC19, TTC28, TTLL7, TTYH3, TUB, TUBA4A, TUNAR, TXNDC16, TYW5, UAP1L1,
UBA5, UBE2G2, UBE2H, UBL3, UBR3, UBXN2A, UCN, UNC13C, USH1C, USP36, USP46, USP51, UTRN, VAMP4, VAT1, VAV3, VCAN, VMA21, VOPP1, VPS13C, VSTM2A, VSTM2L, VWA1, VWC2, VWCE,
WASF3, WDR17, WDR26, WDR27, WIPF2, WNK1, WNT11, WNT2, WNT5B, WSB1, XPO4, YPEL4, YTHDF3, ZBBX, ZBTB16, ZBTB26, ZBTB42, ZCCHC17, ZDHHC22, ZEB2, ZFAND5, ZFC3H1, ZFHX4, ZFP82, ZFP91,
ZFYVE16, ZFYVE26, ZIC2, ZIC3, ZKSCAN1, ZNF106, ZNF136, ZNF154, ZNF180, ZNF222, ZNF229, ZNF248, ZNF254, ZNF260, ZNF286A, ZNF300, ZNF33A, ZNF350, ZNF354C, ZNF382, ZNF429, ZNF439, ZNF44, ZNF454, ZNF471,
ZNF493, ZNF502, ZNF506, ZNF516, ZNF528, ZNF529, ZNF532, ZNF536, ZNF550, ZNF559, ZNF568, ZNF578, ZNF585A, ZNF596, ZNF597, ZNF606-AS1, ZNF610, ZNF626, ZNF667, ZNF677, ZNF737, ZNF75D, ZNF765, ZNF774, ZNF835,
ZNF836, ZNF85, ZNF93, ZSCAN18, ZSCAN29, ZSWIM8

Decreased expression (914):
DCK, FSD1, KIFC3, PKP1, PSMD11, CGREF1, ZNF385B, PSMG3, SMYD3, TBCB, AP1S1, TNFSF9, PFKP, UBA1, DPYSL5, TMSB4Y, USP7, TRAPPC9, DGAT1, TTC38, AHNAK2, HMOX2, STYK1, TMEM50B, HRAS,
MAP7D1, KLC3, CNTN2, TBCE, FKBP1B, ZNF681, CCDC92, NQO2, TNR, RNF216, DES, NSDHL, PCDHB9, TIMM17B, ZDHHC3, PRKAR1B, STARD10, DAPK1, PEF1, DCXR, CORO2A, CPNE2, MPPED2, EPHA4, ALDH3A2,
VASH1, SLC19A3, MEX3D, SPPL3, ANKRD35, RNASET2, NEIL2, GLO1, PTGES, TDRD7, DBNDD1, CDK5RAP1, FOXP1, SARS1, AURKAIP1, HOXB9, TLE4, DDX39A, SLC7A4, FKBP5, CREB3L1, ROGDI, MFSD12, KHK, STAMBPL1,
SUN2, GRIK5, TCEAL6, INSYN2A, SQLE, USP5, DENND1C, UCK2, PBX1, BLVRA, ADRM1, UBTD1, NEK7, POLR3H, STX1A, CDK5R2, CCDC12, LIFR, NCAM1, CLASP1, MMEL1, PIP4K2B, ALDH1B1, ZNF407, ARHGDIA,
SMC3, TUSC1, PLPPR3, MAPK3, SLC26A6, MED16, TICAM1, UNC13B, ACTL6B, EGLN2, MARCHF2, PLPPR4, LRRTM1, COA7, STS, EIF2B3, PRSS16, JUP, SCO2, ZNRF1, STX8, ZWILCH, ABHD17A, CTNNA2, GPC2,
PTPN18, YBX2, SOX12, SLC8B1, AMER1, SREBF2, TSPAN17, AMER2, ASXL1, ARHGAP22, FRMD3, RUNDC3B, MSL3B, CYB5A, PLEKHO2, RALB, MAP3K3, SUPT3H, FDPS, ARL2, MTA1, SLC8A3, STIMATE, GPR27, ANXA3,
AP3B2, CCDC106, MRPS35, CACNG2, ILKAP, PCYT1B, NAGA, ACOT7, ADCY7, ANKRD11, GPR173, PTGES3, HM13, DBI, VPS41, IGFBP6, RTN2, RIOX1, CARS2, ZDHHC2, PPP1R9B, BCL2L1, NDST3, DDAH2, ZBED1,
PI4KA, SCN4A, RAB40C, FAIM2, CACNG3, ANOS1, FAM86B1, CUL1, AASDHPPT, DIAPH2, PALM3, RALY, GLT1D1, LOXL3, BRINP3, HSD17B7, SF3B2, PRKCB, SOD1, CNTNAP5, PDLIM1, MYD88, NYNRIN, TMED9, DNAJB11,
SHF, RFK, CPAMD8, NNAT, SARNP, PSMD14, MEAK7, TCERG1L, TXNRD2, PPP1R14C, CEP85, FLT3, NRIP3, CDH6, GNB2, VPS26A, ISL2, UBE3A, DCAF6, SLC12A9, SLTM, ZNF385C, REXO1, CRMP1, CSNK1G2,
TMEM250, GNAZ, TOX, KLF7, BLVRB, CALY, YIF1B, CUX1, SAC3D1, COMT, RNASE1, FURIN, PLK2, PKN1, PCDHGB7, RHOV, BRF1, SAP30BP, LRRC61, SNCA, TTC5, CACNG4, MMAB, EPDR1, SELENOS,
CEP78, SLC9A5, MIIP, ZNF706, GRIN3B, NCKAP5L, TAF5L, AKAP19, SHFL, INSIG1, EPCAM, EVL, C4orf50, EEF1B2, ZNF37A, AFF3, PIK3R2, RNF187, HLA-DMB, ANKRD24, DHRS7, HOMEZ, SH3GLB2, PPP1R17, MED22,
LYPLAL1, HMGB3, IMPDH1, CDH10, IDH1, PCDHGA11, WDTC1, CACYBP, FANCE, ACSS2, TBCA, TMSB10, PIP5K1C, AMER3, SLITRK1, PHKB, DRAP1, PCBD1, NOL4L, TUSC3, IL1RAP, ARL8A, SNX25, TRIR, TIPE1,
MEAF6, PCOLCE, PGP, COMMD7, BMERB1, YKT6, RASSF7, CSRP1, UXT, ALDOC, SDK1, CSAG3, CPOX, ZBTB7C, PPP5C, RAET1L, CXXC4, ANXA6, EDF1, ATG5, DUSP28, SH3GL3, STON2, OLA1, PCNX2,
MX1, ACOT9, PRSS3, ARHGAP23, PPIA, FREM3, SH3BP5, STUB1, KCTD5, PTMA, ARHGAP35, SEC24D, RPS6KA2, RPS6KA1, TRAK2, ABCD1, FAM171A1, GRIN3A, COL18A1, CACNG8, RPN1, CCKBR, SMIM10L2B, HIF3A, THOC7,
FBXO17, MSMO1, EIF5AL1, MPZL1, NUTF2, ING1, TSPAN15, SLIT3, PTRH1, HOXB7, ARHGAP24, LRRC8A, QPCT, FAM184B, ADAP2, LOC102724560, MBOAT7, LPA, TIMM23B, AFAP1, GSK3A, CCT5, PPP1CA, IGLON5, MAPK7,
ESD, PLCB3, MACROD2, NME2, MSANTD3-TMEFF1, KCTD20, SOAT1, HDAC2, DOC2A, PTPMT1, TUBA1B, PHLDA3, PAQR4, UTP18, GOLM1, NTAQ1, STK32C, OLFM3, AP3M2, ADAM15, TBC1D9B, PLIN3, SIGIRR, ACACA, ZNF777,
TCEAL5, TSLIG3C, TYK2, RUNX1T1, SLC2A5, RSU1, SNRPB2, TIGIT, BCL7A, EPHA5, KIF3B, CRIP2, PLD6, ATL3, VASH2, PCP4, IRAK1, ST3GAL2, LTBP4, DPYSL2, TCEAL4, EEF1AKMT4-ECE2, CAMSAP3, ANAPC4, PDCL3,
PCDH20, XKR7, AP4S1, NETO2, MEX3A, SPRY2, NDUFV2, TIMP1, RASL10B, NR2F2, CAPN1, CLIC1, TF, SEMA5B, HOXD8, MED30, SEMA3A, PDAP1, MRPL30, WDR5, FEZ2, SCYL1, CYFIP2, ZNF821, ALPK2,
BCR, TMEM132B, SMYD5, TSPAN33, MACROD1, LRFN4, C5orf63, CNPY3, PDIA3, NELL2, PACSIN2, TSPO, DACT3, FBXO41, MVD, SHANK1, FAR1, HAGH, VAPA, SCPEP1, ZNF83, SLC25A43, TSPAN13, PFKL, LMBR1,
RGL2, NT5DC3, MGAT5B, SLC18A3, MSN, INO80E, DRD2, RIN1, DIPK1A, PPP1R1A, MAGED2, VILL, DTD1, SNCG, DUSP15, FAM120B, HMGCS1, DYRK3, SH3BP1, PSMB7, KIRREL2, TCEAL7, ARPC2, MICU1, B3GNT4,
GCHFR, SBNO2, PPP1R7, ACVR2A, MEIS1, RTCA, PA2G4, TMOD1, TPM3, ADARB2, GFRA1, LRRC75A, LMO1, DAGLA, MTHFD1, HMGCR, CHODL, TAFA2, DENND1B, ATXN7L3, TES, CAPNS1, HOXA7, COPRS, TXNL1,
CLTA, C6orf62, CDKN2D, PRPF6, SC5D, SUMO2, HPRT1, DSTN, TXN2, MAPRE1, APLP1, PSMA7, ZDHHC1, PRR36, RGS3, SSBP4, TMUB1, FGF5, SLC19A1, KCNV1, NYAP2, ULBP2, SLC7A1, PLCL1, FA2H,
PRKCA, ARHGAP36, VPS72, ANKRD18B, MGAT4C, FLOT1, PNCK, MB21D2, CYB561, ABCA3, CFDP1, FAF1, CORO1A, URGCP-MRPS24, DLGAP3, GLS2, KLF6, ENDOG, ADD1, CAPZB, CCDC149, DDAH1, MUC3B, CRYGA, NENF,
SLC2A6, CPNE9, ABCC9, ATP7B, TNFRSF21, PITRM1, LRRC8C, TRIM29, SANBR, PHF11, JAKMIP1, RPRM, DACH2, NFYB, GARS1, LMNTD2, SHISA7, TSHZ2, RASAL2, RPL27, DYNLL1, DHCR7, ANKRD9, PID1, SPINDOC,
PLCXD3, FMNL1, ARPC4-TTLL3, DAZAP1, SHKBP1, PNMA3, DUT, PTER, POLE4, GIPC1, LRWD1, SUCLG1, NCK2, ADGRL2, POLR2F, TMEM52, TATDN2, SLC29A4, SYNGR2, TMTC4, PCDHA7, KANTR, RNASEH1, ST6GAL1, CYP2S1,
MVK, TNFRSF1A, CAP1, AXIN1, CAMK2G, ANXA11, TMEM176B, CYP2C8, TPMT, BRCC3, POMP, JPH4, KCND2, TMIE, EBNA1BP2, FXYD7, MPV17L, SCAPER, PCYT2, FDFT1, FOXK2, TSEN34, YWHAE, CHMP1A, TBCD,
ETFA, C1QL3, CARD19, RAB35, NOL6, EEF1A2, SCUBE1, JAG2, CHCHD2, ARMC6, INSR, FIS1, SH3D19, TMEM192, CHGB, CDHR1, SYT15B, ZBED4, IQCB1, TFR2, NPAS3, BTBD6, RGS9BP, FBLL1, ADCY5,
UNC5D, PACS2, CBX6, CEP89, DHCR24, OXR1, PSMB1, MTDH, MZT2B, GRHPR, SSU72, TOX2, PICALM, SOS2, SPTBN4, CTNNBIP1, LSM6, KCNT1, ALDH1A2, ABCG8, PYCR1, DGKZ, C12orf75, PAPSS1, ATF5,
TP63, EDIL3, GMNC, CPNE7, NCOA6, OCIAD2, HOXB8, TSPAN4, TSG101, PLEC, CCDC112, WIZ, FADS2, RXRB, NFE2L1, TMEM132D, FASTK, SET, NUP93, SOAT2, NLGN1, RIOX2, CAMKK2, TUBG1, GFOD1,
ATXN7L3B, SPAG7, PPP3CA, HCN2, IDI1, MAPKAPK2, ULBP3, EPS8L2, CUEDC1, SYDE1, CRLS1, LARGE1, RASGRP1, NRP1, MRTO4, EIF2S2, KIFC2, GNA12, ANO10, SEMA4F, KHNYN, HCN1, SFT2D2, GRIA1, PLAGL2,
IRF5, MRAS, CCDC160, BEX5, FAM135B, LRRFIP2, CALCRL, PTPRM, PHGDH, PDE4B, PRDX1, TMEM74, FBLIM1, FAM171A2, IARS1, NME1, ZNF428, PDZD4, SMAD2, CHURC1-FNTB, SELENOM, SNTG1, HDHD5, CLSTN1, CYP51A1,
APOO, ZYX, PPL, MCF2L, TPRG1, GMDS, FAM110B, ACSL3, FNDC10, CHLSN, CNN2, ENHO, BASP1, CAMK2B, C3orf80, SLC22A23, ICAM5, FBXL16, VLDLR, HOXD9, RNASEH2B, CTXN1, UBQLN4, PTMS, TMEM210,
PHACTR1, RNF2, ULBP1, SCN9A, SMTN, PSMA2, METAP1, STPG1, C4orf33, RIPOR1, NXPH1, SUSD4, FUCA1, VWA5B2, MIDN, LY6E, KLF16, SYBU, SCD, VCP, MTHFR, IFT88, DRC11, CBR1, ANKRD12,
EVI5L, PLA2G15, RWDD2B, TCF25, SLC1A5, SLC25A12, NKX6-1, PSMD1, ENOX2, CRELD1, POTEF, FASN, RHOBTB2, EPHB6, PSMD7, DUSP12, PALM, VPS36, GNA11, SOX11, GLRB, LDLR, LRFN1, GNAL, URGCP,
MAZ, SYN2, CABP1, RAMP3, LRRC3, GPD1L, TMEM179, PRNP, C2orf72, PNMA6F, SUPT5H, LTBP3, F2RL1, TM9SF4, ERI3, RCAN1, ZNF598, LYPD3, IFNGR2, PSMD2, NICOL1, BCAT2, PDRG1, CRK, SLC25A23,
PPP1R14B, TMSB15B, NUDC, SLC41A2, CCDC7, ZSWIM9, PTDSS1, TCEAL2, TEX261, ACTG1, S100A6, NBEAL2, PTGER3, CCDC92B, IGSF3, BOP1, NHERF2, ARPC5, DPYSL3, KLHDC4, PPP2R5D, MAGEA4, BSPRY, SEPTIN4, GPAT4,
TMEM271, OPCML, SERP2, CLCN6, NELFB, WWC1, GP5, CCDC28B, FUT1, UBE2QL1, ANO3, ENOX1, TCP1, ALPK3
